Organism: Homo sapiens
Source: CM4AI KOLF21J CRISPRi Gene Perturbation Atlas, Harmonizome

Up-regulated genes (246):
ABCB11, ACP4, ACRBP, ACSM1, ADAT3, AGAP2, AGXT2, ALOX15B, ANKRD33, ANKRD53, AOC1, AP4S1, APBB1IP, APOL6, AQP6, ASB15, ASB9, ATP6V0D2, BBIP1, BET1L, BIRC2, BLNK, BMP8B, C11orf87, C1QTNF6,
C8orf82, CCDC170, CCDC69, CD34, CD70, CDC14C, CDH17, CDK2AP2, CDKL4, CEACAM19, CEACAM6, CEMP1, CEP295NL, CFAP74, CHRNA3, CLDN34, CLEC18B, CLIP4, CLTB, CNOT9, CNTN3, COX17, COX5A, CSNK2A3, CSRP3,
CTAGE4, CTSZ, CXCL14, CYP26A1, CYP2A6, CYP4A22, CYP4B1, CYP4F22, CYP7A1, DCAF8L2, DCLK3, DDX43, DEFB134, DLX2, DMP1, DMRTB1, DPRX, DRC7, DTWD1, EBF2, EDN3, EEIG1, ELOVL3, EQTN, ESAM,
ETV2, EZHIP, FAM86B2, FAM90A26, FANCA, FEM1A, FNDC8, FOXD1, FOXL1, FRG2C, GABRR1, GALNT15, GALNT5, GALP, GDPD4, GFRA3, GJB6, GJC1, GJD2, GNLY, GPR12, GPR179, GPT, GREM1, GRID1,
GRP, H2AC12, HOATZ, HOMER1, HSD3B7, IFI44L, IGFBP7, IL1R2, IMPG1, ISL2, ITGAL, ITGAM, IZUMO4, JAML, KCNA7, KCTD4, KIAA2012, KIF2B, KIF4B, KLHL1, KLHL14, KLHL35, KY, LAIR1, LARP4,
LCP2, LDLR, LMNTD1, LMX1A, LMX1B, LRRC56, LRRC73, LY6G5C, MAGEA11, MAGIX, MARCHF10, MBOAT4, MEIKIN, MFAP3, MGAT4B, MMEL1, MSX1, MTHFD2L, MYH6, MYO16, NAT16, NBPF11, NIM1K, NIPAL4, NLRP3,
NMRK2, NODAL, NRROS, NRSN1, NSA2, NT5C, NUTM2A, NYAP2, NYX, OR10R2, OR2K2, OR52P1, OR56A4, OTOF, OXGR1, P2RX2, P2RY8, PAX6, PCDHGA9, PDE4C, PDIA2, PLEK2, PLEKHD1, PLGLB1, POU3F2,
PPP6C, PRTN3, PSKH2, PYDC1, RBM20, RIPK4, RNF212B, RNF222, RSPH6A, SCIN, SCN10A, SCNN1B, SELPLG, SERPINA10, SIGLEC11, SLC22A16, SLC22A8, SLC2A2, SLC35G5, SLC38A11, SLC39A8, SLC4A1, SLC5A1, SLC6A7, SLC8A3,
SLX1A, SMIM36, SMPD1, SPMIP10, SPNS3, SRPX2, STARD5, SYNE3, TACC3, TAL1, TBX20, TBXA2R, TDRD1, TDRD5, TEKT1, TEKT2, TEX19, TGM1, TMBIM1, TMEM40, TMEM82, TMEM86A, TMPRSS11D, TMPRSS4, TOPAZ1,
TRIM39, TRPM1, TRPM5, TRPM8, TRPV5, TSPYL2, USH1G, USP26, VCX, VCX3A, VSIG10, VSIG10L2, VSIR, WHRN, WIPF3, ZC3H10, ZNF189, ZNF441, ZNF471, ZNF541, ZNF804B

Silenced gene: ZNF639
